Organism: Homo sapiens
Source: Harmonizome dataset DeepCoverMOA Drug Mechanisms of Action
Set type: drug perturbation
Association: gene-small molecule associations by differential expression of gene following small molecule perturbation
Measurement: protein expression by mass spectrometry

High expression (99):
TP53, FN1, CTNNB1, FGA, F5, PRG4, COL14A1, IGFBP3, BHLHA15, CPN1, F13A1, TMUB1, C1QTNF3, ITM2C, F2, TMEM106C, FAM199X, PNKP, BTBD3, ZDHHC2, VTN, RNASE4, CHRD, NPDC1, TAGLN,
CCN2, NDFIP1, AOC1, APOE, INHBA, FTL, GSTO2, DOCK11, ALDH1A1, MARCKSL1, PCBD1, TIMP3, TSPAN4, GPN3, HIPK3, ALG6, CPVL, PTPRF, CCDC158, NUCKS1, PNPLA6, PRR11, PABIR2, CHMP3, BAHCC1,
HDGF, AXL, THBS1, ZDHHC20, STMN1, LAMP1, FBXL16, CDC37, SLC6A8, TCOF1, GDA, GLUL, CAMK1, KDELR2, CDK6, ICAM5, PPP1R14B, TSPAN3, GALNT14, B3GALNT2, BCLAF1, LPCAT3, ARHGEF37, CPNE7, GGT7,
PTPRS, MYDGF, NOC2L, RAB1B, SH3BGRL2, TTN, CAV2, SCARB1, BCL2L12, RCN1, GLB1L2, HACD2, ITFG2, PDIA6, QTRT1, APEH, HPSE, CLTA, GALNS, TNPO2, PRKAR1A, PSME1, MYO1G, NECTIN3

Low expression (99):
TMEM242 WSB1 NR1D1 HSF2 ZFAND5 TRIB1 WEE1 STK17A FAM110A TGIF1 ZCCHC9 DUSP6 DDX56 CHTOP AMD1 ZFP36L1 DUSP4 GGNBP2 DERPC PHF13 RESF1 FEM1A MYNN HNRNPA1 FYTTD1
SLX9 G2E3 CCDC137 NFE2L2 VWA1 POLDIP3 CDT1 AEN MT2A DEPDC7 RIOK2 NSA2 SEMA6B SOX13 CDC20 KDM5B C6orf62 CDC25B PRSS8 DNAJC15 RPS19BP1 ZNF12 ZNF561 TIGD5 TNS4
RPF1 APPBP2 TPGS1 SPOP GPBP1 JARID2 PPP1R15B SGO2 CCNA2 FBXL3 SURF6 RNF145 KMT5A PRELID3B RRP36 AMOTL2 ZNF724 APEX2 MMADHC OBI1 CCDC59 PHLDA1 TOB1 SESN2 TRPC4AP
FSAF1 STC2 THAP1 TRIM44 MLPH ELF3 MCM10 FAM53C CYP24A1 QKI SOX9 PJA2 ESCO2 PIMREG FOXO3 JAG1 ODC1 TULP3 KIAA0586 TCF12 ZNF286A ZNF417 CDCA7 TIMM17A

Set: AZD-5438
Link: https://pubchem.ncbi.nlm.nih.gov/compound/16747683
